Organism: Homo sapiens
Source: Enrichr library LINCS L1000 Chem Pert
Set type: genes differentially expressed after treatment with a drug or compound
Resource: https://clue.io/

Up-regulated or higher (9):
- PTPN13 (protein tyrosine phosphatase non-receptor type 13)
- BRCA2 (BRCA2 DNA repair associated)
- CAPN10 (calpain 10)
- PPIB (peptidylprolyl isomerase B)
- TGM1 (transglutaminase 1)
- PPID (peptidylprolyl isomerase D)
- CYP2A7 (cytochrome P450 family 2 subfamily A member 7)
- ALPG (alkaline phosphatase, germ cell)
- IQCH (IQ motif containing H)

Down-regulated or lower (8):
CASP1, CCHCR1, CNIH1, DPYD, ESRRA, GPD2, GRK3, WASHC3

Gene list: CPC014 MCF7 6H-s-250-10.0
